Set: Generation Wild Type Nlrp6 GSE116454 1
Species: Mus musculus
Database: Enrichr library RNAseq Automatic GEO Signatures Mouse
Study: GSE116454
Set type: genes differentially expressed between conditions of a GEO RNA-seq study

Up-regulated or higher (250):
Abca9, Abi3, AC125149.3, Acbd4, Acsf2, Acvrl1, Adap2, Adgre4, Adgrg5, Aldh2, Aldh3b1, Anpep, Aoah, Apoe, Apol7c, App, Arf2, Arg2, Arhgap22, Arhgef10l, Arhgef37, Arl5c, Asb18, Bag3, Bst1,
Btk, C1qa, C3, C5ar1, Calhm6, Camk2b, Card9, Cbfa2t3, Ccl8, Ccnd1, Cd244a, Cd300a, Cd300c2, Cd300ld, Cd300ld3, Cd300ld5, Cd300lf, Cd74, Cdc42bpb, Cdk5rap1, Cds1, Cep85, Cfh, Chd9, Ciita,
Clec10a, Clec4a3, Clec4d, Clec5a, Cnbd2, Coro2a, Cpne2, Csf1r, Csf2ra, Csf2rb, Csf3r, Csprs, Ctnnd1, Cxcl16, Cxcl2, Cxcl9, Cygb, Cyp27a1, Cyp4f18, Dab2, Dapk1, Dnaaf3, Dock1, Dok3, Dse,
Dusp8, Dyrk2, Elobl, Emilin2, Entpd4, Entpd4b, Evl, Exoc3l4, F11r, F13a1, F5, Fcgr3, Fcgr4, Fgd2, Fgr, Flt3, Fmnl2, Foxo4, Fpr1, Fscn1, Gbgt1, Gbp2b, Gm11735, GM14548, Gm15603,
Gm15931, Gm16867, Gm5150, Gm7592, Gm8494, Gm8752, Gngt2, Gpd2, H2-Aa, H2-Ab1, H2-DMb1, H2-Eb1, H2-Q6, H2-Q7, Hck, Hes1, Hfe, Hip1, Hk3, Hp, Hsd17b7, I830077J02Rik, Ifitm6, Ifnar2, Il17rb,
Il1b, Inpp5j, Jaml, Kifc3, Klra2, Kpna2rt, Lair1, Lamc1, Lamp1, Ldlrad4, Lgmn, Lifr, Lpcat2, Lrp1, Ltbr, Ly6c2, Ly86, Lyplal1, Lyz2, Mcemp1, Me3, Med1, Mertk, Mgst1, Mid1,
Miga1, Mmp8, Mospd1, Mpeg1, Ms4a7, Msr1, Mxra7, Myof, Nav1, Ncf2, Nfam1, Nfe2l2, Nlrp6, Nrros, Nuak2, Nupr1, Oas1a, Oasl1, Olfm1, P2ry6, Pctp, Pgm1, Pgm2l1, Pik3r6, Pira1,
Pirb, Pkd1l1, Pak1, Pla2g15, Plaur, Plcg2, Pld4, Plxnb2, Ppfia4, Ppp1r12b, Procr, Psen2, Rab44, Rell1, Rnase6, Rnf149, Rnpep, RP23-313J14.7, RP24-176A1.3, Rreb1, Samd3, Sash1, Scarf1, Scml4, Scpep1,
Sesn2, Sh2b2, Sh2b3, Sh3tc1, Sirpa, Sirpb1a, Sirpb1b, Skap1, Slc11a1, Slc19a2, Slc35g1, Slc7a1, Slc7a5, Slfn2, Slfn9, Snhg16, Sort1, Spi1, Spon1, Srsf2, St6galnac1, St6galnac2, Tbc1d8, Tbc1d9, Tcn2,
Tgfbi, Tgm2, Thbd, Thsd7b, Tifa, Tlr12, Tlr9, Tnfaip2, Tns3, Tob1, Trem1, Trem3, Treml4, Trim6, Trio, Trpm2, Ube2t, Wdfy4, Wfdc17, Xlr3b, Zcchc24, Zfp385a, Zfp516, Zfp987, Zmynd15

Down-regulated or lower (248):
Caskin2 Map6 Itgad Fam135a RP24-560O24.2 Atxn1 Gm3020 Tspan5 Bdh2 Nck2 Mkrn2 Srp54a Dcaf7 Farp1 Reps1 Gnai1 Magee1 Septin9 Snx6 Gm3636 Atf6 Mettl23 Rab11fip4 Plxna3 Itih5
Gm3739 Trbv23 Ramp1 Pycard Gm3383 Gm5796 Gxylt1 Itgb2 Gm3512 Gm16042 Endod1 Slc25a13 2610042L04Rik Dhrs3 Vps53 Reep2 Dclk1 Jazf1 Ca5b Gm2956 Tjp2 Myo18a Gm3558 Rgs10 Zfp831
Ptgfrn AI467606 Sigirr Tbc1d2b Spart Gm10409 Ablim2 Trim8 Actbl2 Lpcat1 Srp54b Gm3005 Lrba Itpr1 Sun1 Wdr11 Cd99l2 Arhgef9 Dhx40 Dgke Tmem154 Gm8237 Plxdc1 Tmt1a Grhl1
Gm2897 Spn Mrps23 Gm8206 Sdha Iars2 Prkca Il10 E130308A19Rik Krt17 Snx30 Gm9821 Tmem135 Ston2 Gjb2 Lgalsl Timd5 Snrk D430019H16Rik Dclk2 Krt16 Fam177a BC147527 Il21 Gm15280
Rabgap1l Aplp1 Slfn8 Siae Mdm4-ps Ddx59 Raf1 Rxra Insrr Il1rap Nphp3 Coq8a Ypel2 Gm10521 Unkl Nap1l3 Cep85l Slamf6 Lamtor3l Myo1h Atp2b2 Gm2237 Cd70 Cd55 Osbpl3
Klk1b9 Rilpl2 Grb7 Sema4b Kdm1b Tgfbr3 1700020L24Rik Podnl1 Twsg1 Tgfb1i1 Limk2 Stk32c Gm3667 Cxcr5 Msi2 Marveld2 Chmp1b2 Stk39 Cdk5r1 Med7 Nemp2 Rab11fip3 Stau2 Kpna2 Rapgef5
Ptpn7 Bmp7 Nsmaf Tial1 Tacc2 Tchp Plxnc1 Ptpn5 Il27ra Slc25a19 Ints7 Cd84 mt-Atp8 Runx1 Fam177a2 Prkch Ifi27l2a Synj2 Abcc3 Eea1 Ccdc93 Casp3 Btbd19 Mrgpre Hlf
Ptpn11 Il9r Ar AF067063 Hpcal1 Dgkz Ergic1 Rgs16 Abhd4 Uevld Dusp12 Vamp5 Tg Rab4a Rarg Afap1 Sec14l1 Plekhg2 Lztfl1 Usf3 Klk1b27 Gm11425 Tmem254 Tnfrsf4 Pex11a
Bace2 Scd3 Arl5a Vsig10 Glod4 Gas2 Klk15 Nsmf Ctse Cd55b Exph5 Inpp4b Ppm1d Desi2 Mxd4 Trbv26 Rsad1 Tspoap1 Cyth3 Glcci1 Gm3411 Tspan32 Lrat Serpina9 Dusp14
Pgghg Syt11 Gm45062 Itgb8 Lims1 Arhgap39 Phka2 Gm3752 Chst2 Fry Ccdc127 Alcam Kcnh6 Tnfsf13b Sdccag8 Gm3488 Nnt Ube2l6 St3gal3 Wscd2 Mpp7 Rab27a Zfp41
